Organism: Homo sapiens
Source: Enrichr library LINCS L1000 Chem Pert
Set type: genes differentially expressed after treatment with a drug or compound
Resource: https://clue.io/

Up-regulated or higher (107):
ARNT2, ZNF274, EFNA5, HSPG2, CRKL, CSNK1E, BCL2, HERPUD1, ENPP1, DICER1, ANXA2P1, ISL1, KCNF1, EPB41L2, MAP2K2, ACTL8, CALU, CDC14B, GCAT, AICDA, B3GALT1, SLC35B1, ARHGAP28, PPAN, PEX11A,
ANXA2P2, OXA1L, ATP2A2, ALDH3B1, XPNPEP2, FKBP4, COQ8A, ELK4, BNC2, ASMT, DCP1A, IPO9, RGS2, ZNF821, BTF3, IFNA2, CAND2, NOX4, PPIB, SLC30A4, PIGH, ARID4B, MMP1, ETS2, GSTZ1,
COPS8, CCDC40, CASP10, PAN2, MELK, IQCH, OPLAH, BDH1, BCAN, ELL, CD40, ATP6V1E1, PRDX3, ZNF451, CSNK1G1, NOTCH1, TSKU, FAM184A, MBNL2, CAT, SNAP25, KLHL22, ANAPC5, CCR2, MRM1,
OSGIN1, HFE, ZNF862, ARL2BP, ZNF91, BLVRA, RXYLT1, MTCL1, HNRNPH2, PFKL, S100A13, KLHL23, PPARD, BEND5, GTPBP8, DLEC1, ZNF83, GABRA6, TMEM97, ADAM28, ATF4, ASF1A, AHCYL2, TENT4A, HDC,
GDI2, NUP188, ERAP1, CHD3, DUS2, YJU2, CCDC33

Down-regulated or lower (52):
AKAP9, ANK1, ANKRA2, BCKDK, BCL10, BEX4, CAPRIN1, COL19A1, DNM1L, DPT, DYNLT3, E2F1, GDPD5, GNAS, HNRNPL, IMPG1, ITGB3, ITPK1, JPT2, KCND3, LDB3, MAP1LC3C, MAP4K5, MAU2, MYCBP2,
NALF2, PDGFRA, PLEKHH3, PLSCR2, POLR1HASP, PPP1R9A, PTCRA, PTPRO, RAB3GAP1, RADX, SLC19A4P, STK10, TDRD3, TJAP1, UBE2J1, UTP25, WDR83OS, ZNF839, ZNF84, ZNF93, ZNHIT1, ZNRF4, ZP2, ZPBP, ZRSR2,
ZZEF1, ZZZ3

Gene list: CPC012 SKB 24H-BRD-K25731886-10.0
